Organism: Homo sapiens
Source: Harmonizome dataset CMAP Signatures of Differentially Expressed Genes for Small Molecules
Set type: small molecule perturbation
Association: gene-small molecule associations by differential expression of gene following small molecule perturbation
Measurement: gene expression by microarray

Increased expression (100):
- NEBL (nebulette)
- NTSR1 (neurotensin receptor 1)
- AGFG2 (ArfGAP with FG repeats 2)
- CUL3 (cullin 3)
- LEF1 (lymphoid enhancer binding factor 1)
- NOVA2 (NOVA alternative splicing regulator 2)
- HTR1B (5-hydroxytryptamine receptor 1B)
- ATP2A3 (ATPase sarcoplasmic/endoplasmic reticulum Ca2+ transporting 3)
- MFAP3L (microfibril associated protein 3 like)
- ABTB2 (ankyrin repeat and BTB domain containing 2)
- PEG3 (paternally expressed 3)
- MID1 (midline 1)
- EFNA5 (ephrin A5)
- HSPG2 (heparan sulfate proteoglycan 2)
- CNMD (chondromodulin)
- BMP7 (bone morphogenetic protein 7)
- DST (dystonin)
- SLC17A2 (solute carrier family 17 member 2)
- IBSP (integrin binding sialoprotein)
- OPTN (optineurin)
- MX1 (MX dynamin like GTPase 1)
- PRKCA (protein kinase C alpha)
- COL1A2 (collagen type I alpha 2 chain)
- MED27 (mediator complex subunit 27)
- FAM215A (family with sequence similarity 215 member A)
- CDON (cell adhesion associated, oncogene regulated)
- RASGRF1 (Ras protein specific guanine nucleotide releasing factor 1)
- FBXL7 (F-box and leucine rich repeat protein 7)
- PDCD6 (programmed cell death 6)
- SLC12A7 (solute carrier family 12 member 7)
- GJA8 (gap junction protein alpha 8)
- IL1A (interleukin 1 alpha)
- SERHL2 (serine hydrolase like 2)
- AFDN (afadin, adherens junction formation factor)
- CLTC (clathrin heavy chain)
- PDGFRA (platelet derived growth factor receptor alpha)
- CNTNAP1 (contactin associated protein 1)
- IDUA (alpha-L-iduronidase)
- MYL4 (myosin light chain 4)
- TNFRSF25 (TNF receptor superfamily member 25)
- TEF (TEF transcription factor, PAR bZIP family member)
- SLC30A3 (solute carrier family 30 member 3)
- MPP2 (MAGUK p55 scaffold protein 2)
- ELF3 (E74 like ETS transcription factor 3)
- DCHS2 (dachsous cadherin-related 2)
- ELK4 (ETS transcription factor ELK4)
- SPDEF (SAM pointed domain containing ETS transcription factor)
- MSRB2 (methionine sulfoxide reductase B2)
- SLIT1 (slit guidance ligand 1)
- MYO15A (myosin XVA)
- RECQL5 (RecQ like helicase 5)
- ATXN2L (ataxin 2 like)
- CD226 (CD226 molecule)
- FGD1 (FYVE, RhoGEF and PH domain containing 1)
- FGL1 (fibrinogen like 1)
- GFOD2 (Gfo/Idh/MocA-like oxidoreductase domain containing 2)
- SRCAP (Snf2 related CREBBP activator protein)
- MAP4 (microtubule associated protein 4)
- ARHGDIG (Rho GDP dissociation inhibitor gamma)
- TNFAIP1 (TNF alpha induced protein 1)
- ZNF771 (zinc finger protein 771)
- RUNX1T1 (RUNX1 partner transcriptional co-repressor 1)
- NOTCH3 (notch receptor 3)
- SFI1 (SFI1 centrin binding protein)
- CRABP2 (cellular retinoic acid binding protein 2)
- PPP2R5B (protein phosphatase 2 regulatory subunit B'beta)
- CD320 (CD320 molecule)
- KCNE1 (potassium voltage-gated channel subfamily E regulatory subunit 1)
- TUBG2 (tubulin gamma 2)
- HOXB5 (homeobox B5)
- ABI2 (abl interactor 2)
- GATA3 (GATA binding protein 3)
- ENG (endoglin)
- PLXNC1 (plexin C1)
- FRMPD4 (FERM and PDZ domain containing 4)
- CST4 (cystatin S)
- PPL (periplakin)
- COBLL1 (cordon-bleu WH2 repeat protein like 1)
- KCNE5 (potassium voltage-gated channel subfamily E regulatory subunit 5)
- CES3 (carboxylesterase 3)
- PTGIS (prostaglandin I2 synthase)
- GRM8 (glutamate metabotropic receptor 8)
- IL17RC (interleukin 17 receptor C)
- SYN2 (synapsin II)
- RBFOX1 (RNA binding fox-1 homolog 1)
- ACOX2 (acyl-CoA oxidase 2)
- GAP43 (growth associated protein 43)
- IL36G (interleukin 36 gamma)
- PLCG1 (phospholipase C gamma 1)
- IFNA14 (interferon alpha 14)
- HFE (homeostatic iron regulator)
- RYR1 (ryanodine receptor 1)
- BAIAP2 (BAR/IMD domain containing adaptor protein 2)
- NBL1 (NBL1, DAN family BMP antagonist)
- SLC5A2 (solute carrier family 5 member 2)
- GRIK5 (glutamate ionotropic receptor kainate type subunit 5)
- TGFB1 (transforming growth factor beta 1)
- FOXG1 (forkhead box G1)
- TDRD1 (tudor domain containing 1)
- CYFIP2 (cytoplasmic FMR1 interacting protein 2)

Decreased expression (100):
- RRP9 (ribosomal RNA processing 9, U3 small nucleolar RNA binding protein)
- TAB1 (TGF-beta activated kinase 1 (MAP3K7) binding protein 1)
- CHMP7 (charged multivesicular body protein 7)
- TSPOAP1 (TSPO associated protein 1)
- IDI2-AS1 (IDI2 antisense RNA 1)
- CXCL2 (C-X-C motif chemokine ligand 2)
- BTBD18 (BTB domain containing 18)
- SIL1 (SIL1 nucleotide exchange factor)
- ATAD3A (ATPase family AAA domain containing 3A)
- SNHG20 (small nucleolar RNA host gene 20)
- CHAC1 (ChaC glutathione specific gamma-glutamylcyclotransferase 1)
- SPRYD7 (SPRY domain containing 7)
- KCNS1 (potassium voltage-gated channel modifier subfamily S member 1)
- SCN10A (sodium voltage-gated channel alpha subunit 10)
- PHC1 (polyhomeotic homolog 1)
- CRISPLD2 (cysteine rich secretory protein LCCL domain containing 2)
- LOC100286895 (cell division cycle 27 homolog pseudogene)
- B3GNT1
- DNMT3B (DNA methyltransferase 3 beta)
- MICAL3 (microtubule associated monooxygenase, calponin and LIM domain containing 3)
- CGREF1 (cell growth regulator with EF-hand domain 1)
- AP1B1 (adaptor related protein complex 1 subunit beta 1)
- TRMU (tRNA mitochondrial 2-thiouridylase)
- SCML2 (Scm polycomb group protein like 2)
- SMR3A (submaxillary gland androgen regulated protein 3A)
- DCAF17 (DDB1 and CUL4 associated factor 17)
- N4BP2L2-IT2 (N4BPL2 intronic transcript 2)
- TRABD (TraB domain containing)
- TUT1 (terminal uridylyl transferase 1, U6 snRNA-specific)
- MGAT4A (alpha-1,3-mannosyl-glycoprotein 4-beta-N-acetylglucosaminyltransferase A)
- DECR2 (2,4-dienoyl-CoA reductase 2)
- ABCA7 (ATP binding cassette subfamily A member 7)
- TRAPPC14 (trafficking protein particle complex subunit 14)
- SLC67A1-AS (SLC67A1 antisense RNA)
- RNPEPL1 (arginyl aminopeptidase like 1)
- KLRG1 (killer cell lectin like receptor G1)
- DEAF1 (DEAF1 transcription factor)
- CCZ1B (CCZ1B vacuolar protein trafficking and biogenesis associated)
- POMGNT1 (protein O-linked mannose N-acetylglucosaminyltransferase 1 (beta 1,2-))
- MRTFB (myocardin related transcription factor B)
- SPIDR (scaffold protein involved in DNA repair)
- RFPL1S (RFPL1 antisense RNA 1)
- NHEJ1 (non-homologous end joining factor 1)
- TRAF2 (TNF receptor associated factor 2)
- MYO9A (myosin IXA)
- SATB1 (SATB homeobox 1)
- ZFHX3 (zinc finger homeobox 3)
- NSUN6 (NOP2/Sun RNA methyltransferase 6)
- RAD9A (RAD9 checkpoint clamp component A)
- MED15 (mediator complex subunit 15)
- SGPP1 (sphingosine-1-phosphate phosphatase 1)
- CEL (carboxyl ester lipase)
- MYL5 (myosin light chain 5)
- CA5BP1 (carbonic anhydrase 5B pseudogene 1)
- CD38 (CD38 molecule)
- ERCC2 (ERCC excision repair 2, TFIIH core complex helicase subunit)
- FGF9 (fibroblast growth factor 9)
- NINJ2 (ninjurin 2)
- LNPEP (leucyl and cystinyl aminopeptidase)
- CNTN1 (contactin 1)
- EPHA4 (EPH receptor A4)
- ATG16L1 (autophagy related 16 like 1)
- VPS39 (VPS39 subunit of HOPS complex)
- UNC13B (unc-13 homolog B)
- EPHX1 (epoxide hydrolase 1)
- PAK1 (p21 (RAC1) activated kinase 1)
- SLC25A23 (solute carrier family 25 member 23)
- H1-6 (H1.6 linker histone, cluster member)
- DGLUCY (D-glutamate cyclase)
- PGAP6 (post-GPI attachment to proteins 6)
- ATP6V0E2 (ATPase H+ transporting V0 subunit e2)
- TMEM254 (transmembrane protein 254)
- MED22 (mediator complex subunit 22)
- HPS6 (HPS6 biogenesis of lysosomal organelles complex 2 subunit 3)
- ACO1 (aconitase 1)
- ZNF286A (zinc finger protein 286A)
- SLC2A9 (solute carrier family 2 member 9)
- MATK (megakaryocyte-associated tyrosine kinase)
- PYGB (glycogen phosphorylase B)
- SPATA20 (spermatogenesis associated 20)
- PIR (pirin)
- KANSL1L (KAT8 regulatory NSL complex subunit 1 like)
- IGLL3P (immunoglobulin lambda like polypeptide 3, pseudogene)
- SMPD2 (sphingomyelin phosphodiesterase 2)
- SIGLEC15 (sialic acid binding Ig like lectin 15)
- SFT2D2 (SFT2 domain containing 2)
- LINC00260 (long independently transcribed non-coding RNA 260)
- ATP8B2 (ATPase phospholipid transporting 8B2)
- XPNPEP3 (X-prolyl aminopeptidase 3)
- GSTZ1 (glutathione S-transferase zeta 1)
- OGDH (oxoglutarate dehydrogenase)
- MAGOHB (mago homolog B, exon junction complex subunit)
- VPS33A (VPS33A core subunit of CORVET and HOPS complexes)
- NOL10 (nucleolar protein 10)
- PELP1 (proline, glutamate and leucine rich protein 1)
- ECSIT (ECSIT signaling integrator)
- NCS1 (neuronal calcium sensor 1)
- ZNF177 (zinc finger protein 177)
- IQSEC2 (IQ motif and Sec7 domain ArfGEF 2)
- CLCN5 (Cl-/H+ antiporter 5)

Gene list: proxymetacaine-3113
